Organism: Homo sapiens
Source: Harmonizome dataset LINCS L1000 CMAP Signatures of Differentially Expressed Genes for Small Molecules
Set type: small molecule perturbation
Association: gene-small molecule associations by differential expression of gene following small molecule perturbation
Measurement: gene expression by L1000 assay

Increased expression (91):
1060P11.3, ADD3, ALOX5AP, AQP3, ATF3, BCAP31, CALM1, CD177, CD36, CD47, CD9, CDC42, CDH1, CEACAM6, CETN2, CHI3L1, CLDN3, COL1A2, COL3A1, COL6A3, CRABP2, CRYAB, CXCL2, DHRS3, EFEMP1,
EGFL6, EGR1, EIF1, ENO1, FABP4, FCGBP, FOS, GAS6, GPD1L, GPM6A, GPX3, GSN, GUK1, H2AC6, HES1, HPGD, IFI6, IFT57, IGKC, IGL, IL7R, ISG15, KRT19, KRT4, KRT5,
LPL, LTB, MAOA, MAP7, MFAP2, MME, MMP9, NEBL, NES, NRP1, OLFM4, PAM, PDGFRA, PDLIM3, PKIA, PLA2G2A, PLAT, PLAU, PLBD1, POSTN, PPFIBP1, RARRES2, RGS16, S100A8, S100A9,
SCPEP1, SDC1, SELENBP1, SERPINA3, SERPINF1, SLC2A5, SRD5A1, ST14, TCIRG1, TM4SF1, TMEM176B, TPM2, TUSC3, UCHL1, VSIG4, XIST

Decreased expression (226):
ABCF3, ACBD3, ADNP, ADO, AFG2B, ALDH1A1, ALKBH1, ARHGEF2, ARID1A, ARID4B, ARL4A, ARL4C, AURKA, BAG3, BAG5, BASP1, BAZ1A, BCL10, BCOR, C6orf62, CALB1, CANT1, CCNA2, CCNF, CDC14B,
CDC25A, CDC5L, CDCA4, CDK7, CDKN1B, CDKN2AIP, CEBPZ, CHERP, CHSY1, CITED2, CLPX, CNOT4, COIL, CRKL, CSTF1, DBF4, DDX3Y, DEFB1, DKK1, DNAJA1, DNAJB1, DNTTIP2, DTL, DUSP4, DUSP6,
DYRK1A, EIF4B, EIF5, ELF1, FADD, FASTKD5, FBXO11, FEM1B, FOSL1, FRAT2, GABPB1, GAD1, GCH1, GOSR1, GPATCH8, GREB1, GRWD1, GSPT2, GTF2B, GTF2E1, H2AX, HERPUD1, HSPA1A, HSPA2, HSPA8,
HSPH1, IMP3, ING3, INTS5, IRS2, ISG20L2, IST1, JADE1, JADE2, JARID2, JMJD6, KANK1, KDM2A, KDM5B, KEAP1, KIF2C, KIF5C, KLF4, LCMT2, LIPT1, LMO2, LRIF1, MAD2L1BP, MAFF, MAP3K4,
MCL1, MED13, MEPCE, MFAP1, MGAT2, MID1IP1, MRPS30, MSH6, MTF2, NAT1, NCK1, NET1, NFE2L2, NGDN, NKX3-1, NOAZFP, NPAT, NPY1R, NRBF2, NUP153, NUP62, NUP98, NUSAP1, PATZ1, PCF11,
PCLAF, PELO, PGRMC2, PHF20, PHLDA1, PIK3R1, PIK3R4, PLAGL2, PNN, POLR1C, PPIF, PPIG, PPM1D, PPP1R12A, PPP2R1B, PRRC2C, PTRH2, RAB14, RAE1, RANBP2, RANBP6, RAPGEF2, RBM15, RBM39, RBM48,
RBPJ, RCHY1, RCOR1, REST, RGS2, RIOX1, RLF, RNF111, RPL27A, RPL36AL, RPS11, RPS4Y1, RRS1, RSRC2, RYBP, SACS, SALL1, SCAF8, SEC24B, SECISBP2L, SIRT1, SLC19A2, SLC20A1, SLC30A1, SLC6A14,
SLC7A1, SMAD3, SMAD7, SMG8, SNRK, SON, SUV39H1, SYNJ2, TBP, TCAF1, TCN1, TEFM, TENT5C, TFB2M, TGIF1, THUMPD1, TICAM1, TIMM9, TIPARP, TLE1, TMEM11, TNPO1, TOB2, TP53BP2, TRIM32,
TSC22D2, UGCG, UMPS, USP1, USP22, UTP3, VAV3, WAPL, WDR82, WEE1, WIPF2, XBP1, YTHDC1, YTHDF1, YTHDF2, YTHDF3, ZBTB11, ZC3H4, ZCCHC2, ZCCHC8, ZNF189, ZNF217, ZNF267, ZNF281, ZNF443,
ZNF451

Gene list: BRD-K77681376_2-morpholino-N-((4-nitro-1H-benzo[d]imidazol-2-yl)methyl)-9-(thiophen-3-yl)-9H-purin-6-amine_HCC515_6.0_h_10.0_um
